Organism: Mus musculus
Source: Enrichr library RNAseq Automatic GEO Signatures Mouse
Set type: genes differentially expressed between conditions of a GEO RNA-seq study

Up-regulated or higher (250):
Gm10392 Tdrp Mprip Cd40lg Clic4 Sall2 Vwa7 Dst Arl5c Tbxa2r P2ry14 Slfn5 Foxq1 Lyst Zfp931 Psap Hdac7 Capn3 Cln3 Ampd1 Fasl Spo11 Gse1 Rhoh Fgl2
Trbv2 Smap2 Sestd1 Gm18180 Pou6f1 D630039A03Rik Ifnar1 Ppp3ca Hlf Fhip1b Ttc28 Fbl-ps2 Trav21-dv12 Jakmip1 Trbv31 Arhgap5 Vsir Fbxl12 Runx2 Zfp512b Prickle3 Rgs2 Cers4 Dennd3 Smad3
Skp1 Cd163 Spata31f1d Lpar6 Dnajb1 Dennd5a Lmo4 Litaf Suco Stx1a Slc16a5 Fam117a Traf1 Igf1r Ptrh1 Rnf43 Bmf Ttyh3 Spsb1 Cacnb1 Ifi208 Adgrl2 Arfgef3 Chn2 Il18r1
Nipa1 Itga4 Slfn2 Cxcr6 Hemgn Grk3 Susd3 Foxp3 Trav19 Ephb6 Slco3a1 Cd160 Slc2a3 Coxfa4l3 Mettl8 Gm44503 Sgk1 Arpp21 Trdc Lrig1 Megf10 Slc12a7 Maf Fut2b Mrgpre
Ggt5 Tnfrsf25 Etv6 Uvrag Rabgap1l Cdkn1b Pvr Glul Mettl9 Il17rc Pip4k2a Sema4g Chdh Adamts14 Tapt1 Slc25a37 A530084C06RIK Cdh1 Atxn1 Amigo2 Tmem176b Zmynd8 Ctsl Vamp1 B4galt1
Trbv3 Aplp2 Herc3 Gm6741 Rarg Il17rb Papss2 Nphs2 Nxpe3 F2r Sema7a Cited2 Cd7 Sft2d2 Hid1 Slc25a23 Gm4631 Ifngr2 Ypel3 Ifitm10 Ctla2a Prf1 Socs3 Lca5 Tmem154
Tbc1d4 St8sia1 Tns1 Chrna9 Ppp1r9b Bicral Notch3 Eeig1 Kremen1 Nr1d2 Nrp1 Cdyl2 Bmp2k Hs6st1 Rps13 Txnip Samhd1 Card6 Cyp2s1 Osbpl5 Rptor Zfp219 Fam78a Ankrd23 Ctsd
Meis3 Prdm1 Dapk1 Dntt Il2ra Gcnt4 Sh3bp5 Gprin3 Tdrd5 Ankrd50 Pik3ap1 Pcsk1 Aqr Tcf7 Trio Dock9 Abhd15 Scart2 Baiap3 Cfap157 Abcc5 Lamc1 Afap1 Plxnd1 Nedd4
Kcnip2 Ralgps2 Ripor1 AI314180 Znrf1 Pomgnt2 Sp6 Poc1b Hsd17b11 Pipox Galnt4 Nt5e Aqp9 Eya2 Idh2 Prkce Tbc1d16 Itgae Tmem59 Pdlim4 Actn2 Tanc2 Sh3bgrl2 Klf6 Coro2a
Nacc2 Zfp704 Tlr12 Thy1 Art4 Napg Arap2 Hectd2 Dzip1 Rhox4b Ccr9 Btg2 Rcbtb2 Ptov1 Tspan3 Ap3m2 P2ry1 Slc6a19 Rora Abi3 Ssbp2 Tiparp Rab11fip4 Myl10 Usp20

Down-regulated or lower (250):
2610318N02Rik Abcb1a Abcb1b Acaca Actn1 Adcy1 Adgrb2 Adgrg5 Adk Amd2 Anp32e Anxa11 Arhgap11a Arhgap20 Arsb Aspm B4galt5 Bard1 Bora Bysl Ca2 Cacng4 Cad Castor1 Ccna2
Ccnb1 Ccnb2 Ccne1 Cd200 Cd38 Cd44 Cd72 Cdc20 Cdc25a Cdc6 Cdca7l Cdkn2c Cdkn3 Celf5 Cenpe Cep55 Chaf1a Chd7 Chst15 Ckap2 Cks1b Cks2 Clspn Coro7 Cotl1
Cpm Csrp1 Ctla4 Dapl1 Dclk2 Dctpp1 Ddc Dennd2d Depdc1a Diaph3 Dlgap5 Dnmt1 Dusp4 Dut E2f1 Ect2 Enc1 Ephx1 Ercc6l F2rl1 Fanci Fbln1 Fbxo5 Fen1 Fignl1
Fmnl3 Gabrr2 Gdpd3 Ggt7 Gm12693 Gm13464 Gm15573 Gm16867 Gm20691 Gm21596 Gm26983 Gm5559 Gm5641 Gm7332 Gm8494 Gmnn Gpr146 Gpr83 Gramd4 Gtse1 H2-Q5 H2-Q6 H2-Q7 Hells Hint1
Hirip3 Hivep3 Hmgb2 Hmgn5 Hopx Ifi27l2a Ifit1bl1 Igfbp4 Ikzf2 Ikzf3 Il2rb Incenp Inf2 Inpp4b Iqsec1 Itga7 Itih5 Izumo1r Jaml Kdg4-ps1 Kif14 Kif18a Kif18b Kif20a Kif22
Klhdc2 Kpna2 Lad1 Lcn4 Lig1 Lmna Lrrc8d Mad2l1 Malt1 Mcm10 Mcm2 Mcm3 Mcm4 Mcm5 Mcm6 Melk Mis18bp1 Mxd3 Nab2 Nbn Ncapd2 Ncaph Ndrg3 Neil3 Nek2
Neurl1b Nfam1 Nr4a1 Nsmce1 Nucks1 Nuf2 Nup93 Odc1 Pbk Pcna Pear1 Pgam1 Pidd1 Pif1 Pkm Pkp4 Plaur Plekha7 Plk1 Pold1 Pold2 Pole Pole2 Polg Pou2af1
Ptma Ramp3 Rcbtb1 Rcc1 Rfc3 Rgs11 Rnf26 Rps13-ps1 Rps15a-ps8 Rps27a-ps2 Rps3a2 Rrm1 Rxra Sapcd2 Scarb1 Selenoh Sema4f Septin11 Set Sfrp2 Sidt1 Ska3 Slamf6 Slc11a2 Slc15a1
Slc19a1 Rfc1 Slc29a1 Slc4a8 Slc7a5 Smc2 Smim33 Sntb2 Sptb Stmn1 STRA13 Syne2 Sypl1 Syt11 Tacc3 Tbc1d1 Tbc1d2b Tdp1 Tedc1 Tex2 Tipin Tmem243 Tmsb4x Tnfsf8 Tpi1 Tpx2
Traip Trav1 Trav12n-3 Trav16n Trav2 Trav3-1 Trav9d-3 Trav9n-3 Trip13 Ttf2 Tuba1b Tuba1c Ube2c Ube2j1 Ube2s Ung Usp33 Wdhd1 Wee1 Rad51 Zcwpw1 Zfp318 Zfp367 Zwilch

Gene list: Tcf1 Lef1 Mature Thymocytes GSE73238 2
Study: GSE73238
